CCDC22
Homo sapiens, Harmonizome dataset CM4AI KOLF21J CRISPRi Gene Perturbation Atlas

coiled-coil domain containing 22. This gene encodes a protein containing a coiled-coil domain. The encoded protein functions in the regulation of NF-kB (nuclear factor kappa-light-chain-enhancer of activated B cells) by interacting with COMMD (copper metabolism Murr1 domain-containing) proteins. The mouse orthologous protein has been shown to bind copines, which are calcium-dependent, membrane-binding proteins that may function in calcium signaling. This human gene has been identified as a novel candidate gene for syndromic X-linked intellectual disability. [provided by RefSeq, Aug 2013] (NCBI Entrez Gene Database, 28952)

Set type: gene perturbation
Association: gene-gene perturbation associations by differential expression of gene A following perturbation of gene B
Measurement: gene expression by RNA-seq

Increased expression (256):
TMEM40, F11, DUSP9, IL23A, PDF, KLF9, EQTN, TBX22, AKNAD1, SLC6A3, BPIFC, EGR3, STYK1, TNFSF13, CISH, CCDC9B, NAT2, MZB1, OXCT2, TMEM229A, OTOF, KLHL34, TBATA, KLHL35, DUXB,
SRL, BSND, OR52A5, SLC6A2, TBX20, USP26, CES3, MEP1A, JOSD2, SOX7, AKAP3, SIX1, LOX, SLC16A11, TP53RK, TM4SF1, TRIM73, SLC28A2, ARSI, DEFB124, NIPSNAP3B, SPNS2, PARP10, ZNF324, ZNF324B,
LRRIQ4, SHCBP1L, HES3, CEP295NL, OR2B6, MRPL53, ZBTB42, GJB5, AADACL3, TKTL1, MTTP, ARHGAP36, ARHGAP30, CSMD3, CYP26A1, DRC5, KRT86, PKD2L1, CEACAM8, SLC1A7, DECR1, SMPX, CIMAP2, ARMCX5-GPRASP2, ZNF705D,
OR2F2, DUSP8, GBP3, MYOCOS, DUSP13B, C17orf114, C1orf202, OR52P1, TEX55, H1-8, RTL9, HJV, EOLA1, TCIM, MLANA, POU2F3, C5orf58, ZFP28, PTPRB, SCPPPQ1, FOXD1, ZNF436, LIPC, IZUMO1, CPNE6,
HHEX, TUBA3E, TNFRSF18, OR8D4, FAM107A, ABCB11, NR0B1, CDKN2A, CCR9, CFAP45, ZIC4, CXCL14, NR1I3, GOLGA6L4, FPR1, LRRIQ3, DNAJC22, TMIGD2, FOXE3, CLEC18C, LIME1, TECRL, POTEJ, POTEI, ZCCHC18,
FBXO47, ZEB1, AQP10, IGF2, CD80, CD8B, PIK3R6, RUFY4, IER5L, MAGEB17, CXCR6, GOLGA6B, CALHM3, CST7, EDN1, ERICH6, SPINK9, SLC6A12, LRRC32, APOC4, FIBIN, MPZL2, NBPF8, NGFR, RORC,
FCN3, ZNF843, SVOP, BCL2L15, KCNA5, MEPE, ACSS1, STEAP4, DRC1, ZNF835, MB, GYS2, GRP, TSHZ1, EVI2A, JCHAIN, GCNT3, ITGAL, BMP5, ENTPD8, NR4A3, XAGE3, NLRP3, STOML3, IL33,
XIRP2, GDPD3, CLCNKA, ITGB2, TBX1, DBH, TMEM31, CTSS, DAPL1, CDH22, CSF1R, DDX53, XK, LDLRAD3, FRS3, IGSF6, TLR2, STC2, IFT38, CXCL1, SPTLC1, MMUT, RPL18, FAT2, DUSP22,
CLVS2, RGS20, QRICH2, IRF7, LOC124904542, HSPA14, TESK1, RUMY3, CNOT1, PKHD1, FANCD2, PNKP, GMEB2, TLK2, VDAC3, PPP5C, SHBG, ANKRD37, XKR6, VPS41, CNNM1, FAM13C, FRYL, APEH, GSPT2,
OSBPL8, MOB1B, APELA, TENM3, SCAP, PHTF1, MRO, LGALS9, SULT1A3, AURKC, JMJD7, IL11RA, WBP11, KLRD1, KCNH1, PNMT, ADH4, PTPRE, HDAC9, HERC2, ITGB1, EMC7, RPS6KA5, DNAJB9, EIF1,
PPP2R3C, ZCCHC9, TNIP1, MRPL32, PDGFB, CDON

Decreased expression (147):
- CFAP221 (cilia and flagella associated protein 221)
- PIK3IP1 (phosphoinositide-3-kinase interacting protein 1)
- PRSS3 (serine protease 3)
- DENND1C (DENN domain containing 1C)
- FAM161B (FAM161 centrosomal protein B)
- ANKS6 (ankyrin repeat and sterile alpha motif domain containing 6)
- ARHGEF18 (Rho/Rac guanine nucleotide exchange factor 18)
- FARS2 (phenylalanyl-tRNA synthetase 2, mitochondrial)
- MLLT6 (MLLT6, PHD finger containing)
- CCNP (cyclin P)
- GPHA2 (glycoprotein hormone subunit alpha 2)
- KIF1C-AS1 (KIF1C antisense RNA 1)
- H2AC4 (H2A clustered histone 4)
- CATSPERQ (catsper channel auxiliary subunit theta)
- MICB (MHC class I polypeptide-related sequence B)
- CHTF8 (chromosome transmission fidelity factor 8)
- NLRP1 (NLR family pyrin domain containing 1)
- C17orf78 (chromosome 17 open reading frame 78)
- NKPD1 (NTPase KAP family P-loop domain containing 1)
- FOXO6 (forkhead box O6)
- CUBN (cubilin)
- FGF18 (fibroblast growth factor 18)
- WBP2NL (WBP2 N-terminal like)
- SLC24A5 (solute carrier family 24 member 5)
- SH2D3C (SH2 domain containing 3C)
- HRC (histidine rich calcium binding protein)
- AKAP14 (A-kinase anchoring protein 14)
- FLI1 (Fli-1 proto-oncogene, ETS transcription factor)
- MYH2 (myosin heavy chain 2)
- PGF (placental growth factor)
- ACOT2 (acyl-CoA thioesterase 2)
- ZNF177 (zinc finger protein 177)
- SERPINH1 (serpin family H member 1)
- ABCC2 (ATP binding cassette subfamily C member 2)
- EID3 (EP300 interacting inhibitor of differentiation 3)
- GYPE (glycophorin E (MNS blood group))
- TBC1D3L (TBC1 domain family member 3L)
- RGL4 (ral guanine nucleotide dissociation stimulator like 4)
- PIERCE2 (piercer of microtubule wall 2)
- STX6 (syntaxin 6)
- ECRG4 (ECRG4 augurin precursor)
- IFI6 (interferon alpha inducible protein 6)
- HSPB2 (heat shock protein family B (small) member 2)
- GALNTL6 (polypeptide N-acetylgalactosaminyltransferase like 6)
- SERPINI2 (serpin family I member 2)
- ITGB3 (integrin subunit beta 3)
- RIPPLY2 (ripply transcriptional repressor 2)
- EXTL1 (exostosin like glycosyltransferase 1)
- ADGRD2 (adhesion G protein-coupled receptor D2)
- PLA2G2A (phospholipase A2 group IIA)
- KCNK7 (potassium two pore domain channel subfamily K member 7)
- CYP46A1 (cytochrome P450 family 46 subfamily A member 1)
- TMEM255A (transmembrane protein 255A)
- CDC42EP5 (CDC42 effector protein 5)
- AOC2 (amine oxidase copper containing 2)
- DOCK3 (dedicator of cytokinesis 3)
- ANKRD6 (ankyrin repeat domain 6)
- ADCYAP1R1 (ADCYAP receptor type I)
- H3C8 (H3 clustered histone 8)
- FAM124B (family with sequence similarity 124 member B)
- MDH1B (malate dehydrogenase 1B)
- PDE2A (phosphodiesterase 2A)
- MED31 (mediator complex subunit 31)
- RPP25 (ribonuclease P/MRP subunit p25)
- LTBP3 (latent transforming growth factor beta binding protein 3)
- FIP1L1 (factor interacting with PAPOLA and CPSF1)
- DYDC2 (DPY30 domain containing 2)
- ADAMTSL1 (ADAMTS like 1)
- DDI2 (DDI proteasomal shuttling factor 2)
- TEX14 (testis expressed 14, intercellular bridge forming factor)
- TMEM154 (transmembrane protein 154)
- TIMP4 (TIMP metallopeptidase inhibitor 4)
- CHPF2 (chondroitin polymerizing factor 2)
- ITPKC (inositol-trisphosphate 3-kinase C)
- TGFB1I1 (transforming growth factor beta 1 induced transcript 1)
- USP49 (ubiquitin specific peptidase 49)
- SLC12A2 (solute carrier family 12 member 2)
- NUB1 (negative regulator of ubiquitin like proteins 1)
- CADM2 (cell adhesion molecule 2)
- FLNC (filamin C)
- FLT4 (fms related receptor tyrosine kinase 4)
- TSHZ3 (teashirt zinc finger homeobox 3)
- PCM1 (pericentriolar material 1)
- BCCIP (BRCA2 and CDKN1A interacting protein)
- TSPAN10 (tetraspanin 10)
- HYI (hydroxypyruvate isomerase (putative))
- RAB40C (RAB40C, member RAS oncogene family)
- FSD1 (fibronectin type III and SPRY domain containing 1)
- ABHD4 (abhydrolase domain containing 4, N-acyl phospholipase B)
- DRC9 (dynein regulatory complex subunit 9)
- UVSSA (UV stimulated scaffold protein A)
- C8orf33 (chromosome 8 open reading frame 33)
- C13orf42 (chromosome 13 open reading frame 42)
- POP7 (POP7 ribonuclease P/MRP subunit)
- CRIP3 (cysteine rich protein 3)
- RAB43 (RAB43, member RAS oncogene family)
- RGS22 (regulator of G protein signaling 22)
- SCART1 (scavenger receptor family member expressed on T cells 1)
- METTL24 (methyltransferase like 24)
- SCTR (secretin receptor)
- RORA (RAR related orphan receptor A)
- MON1B (MON1 vesicular trafficking associated B)
- PDGFRL (platelet derived growth factor receptor like)
- PIGL (phosphatidylinositol glycan anchor biosynthesis class L)
- NAALADL1 (N-acetylated alpha-linked acidic dipeptidase like 1)
- F8 (coagulation factor VIII)
- BRIP1 (BRCA1 interacting DNA helicase 1)
- SET (SET nuclear proto-oncogene)
- TMEM267 (transmembrane protein 267)
- MSMO1 (methylsterol monooxygenase 1)
- MXD3 (MAX dimerization protein 3)
- DDX60 (DExD/H-box helicase 60)
- CRNKL1 (crooked neck pre-mRNA splicing factor 1)
- TXNDC16 (thioredoxin domain containing 16)
- TIMM50 (translocase of inner mitochondrial membrane 50)
- EIF5A (eukaryotic translation initiation factor 5A)
- AMZ1 (archaelysin family metallopeptidase 1)
- ZNF442 (zinc finger protein 442)
- HMCN2 (hemicentin 2)
- SLC5A12 (solute carrier family 5 member 12)
- CA12 (carbonic anhydrase 12)
- EVL (Enah/Vasp-like)
- SMIM12 (small integral membrane protein 12)
- CTH (cystathionine gamma-lyase)
- GPC6 (glypican 6)
- BCL11B (BCL11 transcription factor B)
- SCN5A (sodium voltage-gated channel alpha subunit 5)
- SLC7A14 (solute carrier family 7 member 14)
- ENKUR (enkurin, TRPC channel interacting protein)
- HEYL (hes related family bHLH transcription factor with YRPW motif like)
- SKAP1 (src kinase associated phosphoprotein 1)
- PINX1 (PIN2 (TERF1) interacting telomerase inhibitor 1)
- IDH1 (isocitrate dehydrogenase (NADP(+)) 1)
- MAP7D2 (MAP7 domain containing 2)
- TMEM52 (transmembrane protein 52)
- TTC6 (tetratricopeptide repeat domain 6)
- LYSMD4 (LysM domain containing 4)
- ZNF280B (zinc finger protein 280B)
- MTMR2 (myotubularin related protein 2)
- TEAD1 (TEA domain transcription factor 1)
- SLC47A1 (solute carrier family 47 member 1)
- CSTF3 (cleavage stimulation factor subunit 3)
- RAB3GAP1 (RAB3 GTPase activating protein catalytic subunit 1)
- NRARP (NOTCH regulated ankyrin repeat protein)
- RELB (RELB proto-oncogene, NF-kB subunit)
- PYGB (glycogen phosphorylase B)
- TMED3 (transmembrane p24 trafficking protein 3)
